Gene set: Lysergol
Species: Homo sapiens
Database: Enrichr library LINCS L1000 Chem Pert Consensus Sigs
Set type: genes differentially expressed after treatment with a drug or compound
Resource: https://maayanlab.cloud/sigcom-lincs/#/Download

Up-regulated or higher (247):
ABCB1, ABCC3, ABHD10, ABLIM1, ACAA2, ADAMDEC1, ADI1, ADORA2B, AHR, AKAP12, AKR1C3, ALDH1A1, ANPEP, ANXA1, AOX1, ARHGEF40, ATP10B, BHLHE41, CALML5, CAPNS1, CCN1, CCN3, CDC20, CDC25B, CDC6,
CDH2, CDKN2A, CDKN2C, CEACAM5, CEACAM7, CEBPA, CHGA, CHGB, CHN2, CHP2, CLCA1, CLTB, COQ2, COX5B, CPA4, CPB1, CPQ, CPS1, CRABP1, CRABP2, CREB3L1, CRIP1, CSRP1, CTBP1, CTNNB1,
CTSC, CXCL12, CXCL14, CXCL3, DCLK1, DKK1, DLK1, DNAJB1, DNAJB6, DNAJC12, DUOX2, E2F2, ELK3, EMP1, ESR1, ETNK1, EXT1, F2R, FAM171A1, FBXO21, FGF13, FPGS, FRZB, FXYD5, FZD3,
GABRP, GALNT6, GATM, GLS, GMDS, GNAS, GOLGA8A, GOLGA8H, GPA33, GPBP1L1, GPRC5A, GPRC5B, GTPBP8, HAT1, HERC6, HEY1, HLF, HMG20B, HNMT, HOXB7, HPSE, IARS2, ID1, ID3, IFI27,
IFI35, IFI44, IFI44L, IFI6, IFIT1, IFITM1, IFITM2, IFITM3, IGFBP2, IL17RB, IMPA1, IQGAP2, ISG15, JPT1, JUND, KRT16, KRT6A, KRT6B, KYNU, L1CAM, LAMP5, LAPTM4B, LGALS1, LGALS4, LIMS1,
LIPT1, LMO2, LRIF1, LYN, LYPD3, MAB21L1, MAB21L2, MAGEA3, MAGEB2, MATN2, MCOLN1, MCOLN3, MDK, MLF1, MOCS2, MRPS16, MS4A1, MSX1, MT1E, MT1HL1, MT2A, MTMR11, MX1, NECTIN3, NMU,
NPTX2, NTRK2, NYNRIN, OAS2, OLFM4, OLFML2A, P4HTM, PAN2, PARP2, PBK, PBLD, PCSK1, PDE2A, PDGFD, PDK4, PDLIM2, PEG10, PEG3, PEX2, PHYH, PI3, PIGP, PLAC8, PLAT, PLK1,
PLSCR3, POGLUT2, POLE2, POLR2I, PPCS, PPIC, PRAME, PRKACB, PROM1, PTCH1, PUF60, RAI14, RBP1, REG1A, REG1B, REG3A, RGS13, RHOBTB1, RRP8, S100A7, SCG2, SCGB1D2, SDC1, SERPINB5, SERPINB6,
SERPINE2, SEZ6L2, SHLD2, SHTN1, SI, SKIL, SLC25A46, SLC47A1, SLCO1B3, SLCO3A1, SMARCA1, SNCAIP, SNX11, SP3, SPINK4, SPINK5, SPRR1B, SRC, STK10, TBX3, TCEAL9, TCTA, TEX10, TGFBI, TM4SF1,
TMEM14A, TMEM223, TMEM45A, TOM1L1, TOX, TP53, TPD52, TRIB2, TRIB3, TRIM16, TRMT2B, TSPAN4, TSPAN7, TUBA1A, TWIST1, TXNDC9, TYRP1, UAP1L1, UGT2B15, UGT2B17, VAT1, ZNF318

Down-regulated or lower (246):
NKG7, RGS1, ALOX5AP, NEBL, CST7, CCL4, PGD, ORM1, PLPP3, SCPEP1, JMJD6, RGCC, LTBP2, MMP8, CBX7, CES1, CLIC4, CAV2, CANX, HSPB8, PGLYRP1, FNDC3B, HP, CRTAC1, GLUL,
DDR2, ZBTB16, INSR, GBP2, MSMO1, TBC1D4, AFF1, PCDH9, CHI3L1, PPP3CB, AHCYL1, ACSL1, ADGRG6, MNDA, PTPN22, ZMYND8, UBE3C, EIF4G3, CITED2, RETN, FRY, RARRES2, HMGB3, SERPINA1, RRS1,
PRG2, ALDOC, APOL1, CHAC1, IRS2, ELOVL5, AKR1C2, CRISP3, RAPGEF2, FOXO1, CXCL9, HLA-C, CXCL10, TACSTD2, MS4A3, VPS28, MPO, MYH11, PTPRK, YPEL5, RBL2, ELANE, PRTN3, IDO1, MID1IP1,
SLC14A1, LYPLA1, CPA3, MMP12, SPRY2, CXCL11, ITGAM, MAP1A, SERTAD2, SCD, LTF, NPC1, FASN, SFTPA2, FGB, STK26, FABP4, CYB5A, SPTSSA, FGG, TUBB6, MT1M, PIP, GNA11, CYP4B1,
WWC3, NAV2, TLE2, IGHMBP2, CYBB, MFAP4, EPN2, SFTPC, CTSG, CST4, CD46, TNFAIP6, RBP4, BCL2A1, ADIRF, CLC, ICAM1, BCL11A, ABCC4, SOD2, SLC25A36, DEFA4, FTH1, CLEC5A, KRT15,
PSMB8, GAS1, SELENBP1, S100A12, PIK3R1, AZU1, GPX3, PAEP, TAL1, PSMB9, APOD, RUNX1, AKAP10, LMO3, KANK1, AK1, HTRA1, PRODH, APMAP, PPOX, SLC2A3, SFTPB, FAM107A, RAB15, GJA1,
RAP1A, BPI, INSIG1, PPP2R5E, RASL12, GZMA, BASP1, S100A9, AUTS2, SNTB2, MSRB1, FERMT2, CCND2, HSPG2, VAMP1, RNASE3, SERPINF1, SULF1, ENPP1, PLOD2, SORBS1, BNIP2, AREG, NBPF10, MLPH,
WDTC1, VAMP5, KDM6A, TXNIP, FGA, POSTN, LTBP1, LBP, TGM2, CAV1, GBP1, TMEM87A, IPO7, GRN, APBB2, MMP9, TP63, TLR2, TMEM70, ARG1, SLC1A1, CEACAM1, CBLB, CDK8, CHST1,
CDK14, G0S2, DYNC1LI2, B4GALT5, PLA2G2A, TAP1, FMO2, P4HB, C5, CD9, TMEM47, CDA, CXCL13, BCL6, SFTPD, FXYD2, TIMM9, SLC7A5, CHI3L2, NARF, MCCC2, ACKR3, PTPRE, NRXN2, TNS1,
PDIA6, HAS1, ALOX5, ATP1A1, CEACAM8, PRB3, FBLN1, KLHL21, FEM1B, SERPING1, DPT, FHOD3, CST1, COXFA4L2, CDH1, COBL, FPR1, COL6A3, TJP2, TSPOAP1, MGRN1
